BRD-K67578145_GDC-0879_HEPG2_24_h_0.04_um
Homo sapiens, Harmonizome dataset LINCS L1000 CMAP Signatures of Differentially Expressed Genes for Small Molecules

Set type: small molecule perturbation
Association: gene-small molecule associations by differential expression of gene following small molecule perturbation
Measurement: gene expression by L1000 assay

Increased expression (77):
- 1060P11.3
- AKAP12 (A-kinase anchoring protein 12)
- APOBEC3B (apolipoprotein B mRNA editing enzyme catalytic subunit 3B)
- AQP3 (aquaporin 3 (Gill blood group))
- ATF3 (activating transcription factor 3)
- ATP1B3 (ATPase Na+/K+ transporting subunit beta 3)
- BAG2 (BAG cochaperone 2)
- BMI1 (BMI1 proto-oncogene, polycomb ring finger)
- BTG3 (BTG anti-proliferation factor 3)
- CCN1 (cellular communication network factor 1)
- CCN2 (cellular communication network factor 2)
- CD58 (CD58 molecule)
- COL4A5 (collagen type IV alpha 5 chain)
- CRISP3 (cysteine rich secretory protein 3)
- CTSC (cathepsin C)
- CXCL1 (C-X-C motif chemokine ligand 1)
- CXCL8 (C-X-C motif chemokine ligand 8)
- DKK1 (dickkopf Wnt signaling pathway inhibitor 1)
- DNAJC6 (DnaJ heat shock protein family (Hsp40) member C6)
- DUSP5 (dual specificity phosphatase 5)
- EGR1 (early growth response 1)
- ELK3 (ETS transcription factor ELK3)
- EREG (epiregulin)
- F2R (coagulation factor II thrombin receptor)
- F2RL1 (F2R like trypsin receptor 1)
- F3 (coagulation factor III, tissue factor)
- FAM30A (family with sequence similarity 30 member A)
- FKBP1A (FKBP prolyl isomerase 1A)
- FOSL1 (FOS like 1, AP-1 transcription factor subunit)
- GEM (GTP binding protein overexpressed in skeletal muscle)
- GLI2 (GLI family zinc finger 2)
- GLRX (glutaredoxin)
- GPRC5A (G protein-coupled receptor class C group 5 member A)
- GRB10 (growth factor receptor bound protein 10)
- HMGA1 (high mobility group AT-hook 1)
- ICAM2 (intercellular adhesion molecule 2)
- IER3 (immediate early response 3)
- IL11 (interleukin 11)
- IL6 (interleukin 6)
- INPP1 (inositol polyphosphate-1-phosphatase)
- ITGA6 (integrin subunit alpha 6)
- KRT7 (keratin 7)
- LCN2 (lipocalin 2)
- LIF (LIF interleukin 6 family cytokine)
- LTF (lactotransferrin)
- LXN (latexin)
- MAGEA3 (MAGE family member A3)
- MAGEA6 (MAGE family member A6)
- MEIS1 (Meis homeobox 1)
- MLLT11 (MLLT11 transcription factor 7 cofactor)
- MMP7 (matrix metallopeptidase 7)
- MSN (moesin)
- MT1E (metallothionein 1E)
- PLAT (plasminogen activator, tissue type)
- PLAUR (plasminogen activator, urokinase receptor)
- PODXL (podocalyxin like)
- PTGS2 (prostaglandin-endoperoxide synthase 2)
- RGS4 (regulator of G protein signaling 4)
- S100A2 (S100 calcium binding protein A2)
- S100A6 (S100 calcium binding protein A6)
- SERPINA3 (serpin family A member 3)
- SERPINE1 (serpin family E member 1)
- SFN (stratifin)
- SFRP1 (secreted frizzled related protein 1)
- SNCA (synuclein alpha)
- SOX4 (SRY-box transcription factor 4)
- STC1 (stanniocalcin 1)
- TACSTD2 (tumor associated calcium signal transducer 2)
- TFPI (tissue factor pathway inhibitor)
- TFPI2 (tissue factor pathway inhibitor 2)
- TGM2 (transglutaminase 2)
- THBS1 (thrombospondin 1)
- TM4SF1 (transmembrane 4 L six family member 1)
- TNFRSF12A (TNF receptor superfamily member 12A)
- TOMM34 (translocase of outer mitochondrial membrane 34)
- YWHAB (tyrosine 3-monooxygenase/tryptophan 5-monooxygenase activation protein beta)
- ZBTB38 (zinc finger and BTB domain containing 38)

Decreased expression (60):
AK4, DMD, ABAT, P3H2, BLNK, TMEM176B, ARL4C, SOX11, SMCO4, SLC16A1, SULF1, MCM5, MAFB, FZD5, CD99, CA2, SIDT2, SERINC5, CRYBG1, ZNF395, IRS2, CDH1, CPE, MTSS1, SCD,
TSPAN7, MSMO1, CBS, TTN, IGFBP2, TIMP3, MMP2, MME, RARRES2, CD200, MSMB, SEMA5A, MCM2, PCP4, PRPF4, PPP1R3C, FHL1, CEBPA, HMGCS1, PTGER4, XIST, DPYSL2, ACAT2, ADIRF, CXCL9,
TNNT1, NBL1, ENPP2, IGL, SPINK1, PCTP, MN1, HMOX1, SNX7, DPYSL3
